Set: Daidzin_NCI-H661
Species: Homo sapiens
Database: Harmonizome dataset Tahoe Therapeutics Tahoe 100M Perturbation Atlas
Description: Daidzin perturbation in NCI-H661 cell line (Tahoe Therapeutics)
Set type: drug perturbation
Association: gene-drug perturbation associations by differential expression of gene following drug perturbation
Measurement: gene expression by RNA-seq

Increased expression (100):
EEF1A1, NTM, PTMA, CALR, AKAP9, KDM3A, NCKAP1, DNAJC5, HSP90B1, HNRNPA2B1, MACF1, MKI67, RPS12, PHIP, PARD3B, H1-4, YWHAE, POLR2B, USP53, MB21D2, PCCA, TPR, AKAP12, CTNNA2, KMT2E,
PDIA6, ANXA1, HNRNPDL, HNRNPU, EIF4B, SCAF4, HSPA9, HNRNPA1, EIF3A, HIVEP2, EEF1G, SUPT5H, PDS5A, FUS, PABPC1, CSDE1, EEF2, NIPBL, ANKRD11, ELF2, VPS54, SPAG5, LUC7L3, APP, TPM3,
WAC, RAD23B, HNRNPH3, NPM1, PRRC2C, HNRNPR, TRPS1, POU2F1, BTBD3, MYO10, UBAP2L, HYCC1, RPS2, LMTK2, CRY1, GALNTL6, NALF1, EPRS1, HSPA8, IGF1R, MEF2A, SERBP1, KPNA5, PDE8A, KAT6A,
HSPA4, PUM2, PSME4, SLK, ZEB2, STMN1, ACSL3, SRP14, MCL1, RSL1D1, ZNF292, NUP153, ARHGAP21, PPIG, SFTPA2, DST, FMNL2, RPS3, HMGN3, PPME1, EPB41L2, RPL10A, PPP6R3, SPAG9, SNRNP200

Decreased expression (100):
VIM, IMMP2L, ERBB4, TOP2A, CADM2, HSPA5, GAPDH, POTEF, PEG10, RPLP1, CDH6, HSPD1, TENM3, ACTG1, TMSB10, SEMA3C, SEMA3A, BACH2, RERE, TXNRD1, ARL6IP1, FTL, RPL35A, TSC22D2, LDHA,
PCBP2, RBMS3, HMGA2, ADNP, ADGRL2, LMAN1, YWHAZ, AHNAK, DPYD, HMGA1, ZSWIM6, DEK, COL5A2, NF1, GULP1, ENO1, RPL23, FAM177A1, SYT1, PDIA3, ABI2, RPS24, HS3ST5, H1-0, SPDYA,
TUBA1B, YWHAB, RALGAPA1, HECTD1, RPLP0, RAB7A, GPC3, DSTN, HP1BP3, TMEM165, HMGB1, SLC25A5, PTPN14, RPL31, RAB2A, BIRC6, MAP1B, IPO7, CAPN2, VDAC1, GNAS, TOMM20, NFE2L2, ACAP2, MYL12B,
FOXP2, MBD5, FN1, SPTSSA, RAB31, ROBO1, NUCKS1, MTHFD1L, LYPLA1, ZFAND3, MED13L, ITCH, SGO2, FIGN, ARID4B, JMJD1C, MARCKS, NUP155, B2M, USP34, PHF6, CAP1, RHOA, SOX5, GNB1
